# HIRIP3

Organism: Homo sapiens
Source: CM4AI KOLF21J CRISPRi Gene Perturbation Atlas, Harmonizome

Up-regulated genes (211):
ABCB1, ABT1, ACKR3, ACOT12, ADAM18, ADAM2, ADGRF1, AMER3, AMHR2, ANAPC15, ASB4, ASCL5, ASPA, ATP5F1A, ATP6V1H, BAHCC1, BOLL, BTNL3, C1orf141, C20orf204, C22orf42, C8orf89, CAVIN3, CCAR1, CCDC194,
CCDC195, CD1C, CD38, CDH10, CFAP157, CFP, CIMAP1C, CLEC20A, CMPK2, COPZ2, CORO6, COXFA4L2, COXFA4L3, CPHXL, CPHXL2, CRX, CRYBA1, CSTA, CSTPP1, CX3CL1, CYP2J2, DAPK1, DDIAS, DDX4, DNAJB13,
DNASE1L2, DOHH, DPEP2NB, DUOXA1, DVL3, DYRK1A, EDN2, EIF4E1B, ELOA2, EPCIP, ESM1, FAM216B, FAM43B, FBXW7, FGF4, FIMP1, FNDC1, GARIN1A, GIMAP2, GPR4, GRIFIN, H1-3, HAMP, HBD, HIGD1C,
HLA-DQB2, HS3ST6, ICAM5, IFITM10, IGF2R, IGFBP7, IL1B, ISL1, ISM2, ITGAM, ITIH2, KAT14, KCNA1, KCNJ4, KCNK7, KDM2A, KLK15, KRTAP13-4, LAMB3, LILRA4, LMOD3, LRRC74A, LY6G5C, LY6G6C, LY86,
MAD2L1, MAG, MAGEA12, MAGEA3, MAJIN, MAN2B2, MED6, MEIG1, METTL2B, MIX23, MRC1, MT1A, MUC6, MUTYH, MYLK3, NCMAP, NHERF4, NIPSNAP3B, NKAIN2, NKX2-6, NMUR2, NOX1, NRN1, NSG2, NTM,
NUTM2F, OR5H6, OR9Q1, OXGR1, PCDHB7, PCDHGB3, PGAP2, PNLDC1, PNLIPRP3, POTEF, POTEI, POU2AF1, PPIA, PRB4, PRDM7, PRTN3, PTGS2, RGR, RGS11, RHOBTB1, RNASE6, S100A5, SACK1F, SAMD5, SASH3,
SAXO3, SHOX2, SINHCAF, SKOR2, SLC16A11, SLC23A3, SLC36A3, SLC6A1, SLC7A14, SLC9C2, SMIM23, SP100, SPEM1, SPRING1, SRARP, SSC5D, STKLD1, SYTL4, TACR2, TAS2R13, TBX3, TEX46, TF, TGM6, TIE1,
TMEM132D, TMEM176B, TMEM244, TMEM39B, TPPP, TREH, TRHDE, TRMT11, TRPC7, TRPV5, TTC4, TTC5, UBA5, UBQLN1, UBQLNL, UNK, UPB1, UPK3A, VIL1, VWF, WEE2, WNT2, XYLT2, ZC3H11C, ZC3HC1,
ZDBF2, ZFAND2A, ZFPL1, ZNF155, ZNF268, ZNF35, ZNF423, ZNF490, ZNF578, ZNF675, ZNG1C
